Organism: Mus musculus
Source: Enrichr library RNAseq Automatic GEO Signatures Mouse
Set type: genes differentially expressed between conditions of a GEO RNA-seq study

Up-regulated or higher (250):
1700025G04Rik AA986860 Acmsd Acyp2 Adam12 Aldoc Apip Arap3 Arpc5l Arrdc4 Ass1 Atg16l2 Atp5mk Atp6v1g1 Atp8b4 Bag1 BC029214 Bcs1l Bgn Bmal1 Bola3 Bst1 Btg1 Casp9 Ccdc107
Ccdc198 Ccdc24 Ccl9 Cd300lg Cdh13 Cep85 Chd9 Chka Clk3 Coa3 Commd2 Commd6 Csnk1e Cygb Cyp26b1 Dlgap4 Dnajc15 Dnase1l3 Drap1 Eef1akmt1 Eef1g Ehd3 Eif3h Emcn Eng
Etv5 Exoc3l2 Fam124a Fam167b Fam221b Fam222a Fam47e Fau Fbxl12 Fdps Fgd5 Fkbp1a Flt1 Fndc4 Frmd4b Fuom Fxn Gale Galntl6 Gchfr Gfod1 Gja5 Glrx3 Cycs Gm10275
Gm10288 Gm11847 Gm27029 GM43796 Gm6136 Gm7336 Gm8624 Gng11 Gnmt Gpihbp1 Gpx3 Gramd1a Gsta3 Gstm5 Gstm6 Gstm7 Gstt3 H2-Q1 Haao Hamp2 Hbb-bs Hdac7 Higd1a Hmg20b Hras
Hspe1 Idi1 Igfbp1 Il11ra1 Immp1l Ints10 Iqcg Itpkb Elk3 Klrb1c Ldhb Lmcd1 Lmo4 Lrrc32 Lrtm1 Lsm3 Gck Mapk11 Mcee Mettl22 Mkrn2os Mlx Mmp17 Mpv17l Mrpl11
Mrpl13 Mrpl20 Mrpl34 Mrpl42 Mrpl58 Mrps18a Mrps22 Mthfd2l Mtmr11 Mtus2 Mup-ps1 Mvk Myl9 Naa10 Naxe Ndufab1 Ndufb2 Ndufb4 Ndufb4c Ndufs6 Ndufv2 Neu3 Ntn4 Nudt8 Odc1
Olfm1 Ost4 Pam16 Paox Parp16 Pde2a Pdlim1 Pea15a Pfdn5 Pgls Pin4-ps Pla2g7 Plac9 Plet1 Plpp1 Pmvk Pnpla3 Pnpla5 Polr2j Ppp1r11 Prelp Prkch Prodh Proser2 Psenen-ps
Pstpip2 Ptpru Pyurf Qtman Rad9a Rapgef3 Rdh11 Retreg1 Rilp Rnd2 Ropn1l Rpl10a Rpl13a Rpl17 Rpl19 Rpl27 Rpl28-ps1 Rpl3 Rpl35 Rpl35rt Rpl7a Rps10 Rps12-ps3 Rps14 Rps15
Rps2 Rps2-ps10 Rps23rg1 Rps3 Rps6-ps4 Rpsa Rtraf S100a1 S100a10 S100a11 S100a16 Slc43a3 Slc9b2 Snhg11 Sorbs3 Spry4 STRA13 Strip2 Sult2a7 Sumo3 Taf12 Taf6 Thrsp Thyn1 Tlcd1
Tma7 Tmem126a Tmem141 Tmem204 Tmem218 Tomm5 Tomm6 Tpgs2 Trim68 Tspan7 Tstd1 Tuba1a Uba5 Uqcrb Wdr89 Wnt2 Ybx1 Ybx3 Zbtb21 Zbtb45 Zc3h12d Zfand4 Zfp772 Zfp773 Zkscan14

Down-regulated or lower (250):
Abca1, Abca6, Abca8a, Abcb4, Abcc3, Abcd2, Abhd2, Abhd3, Acad11, Acad8, Acot3, Acot6, Acsl1, Acss3, Adamts6, Adck5, Adgrl2, Adra1a, Akap1, Alg10, Ankib1, Ankrd17, Ap4e1, Ap5m1, Apob,
Aqp9, Arel1, Arhgap5, Arid3a, Atp11c, Atp13a3, Atp6ap2, Atp6v1a, Atrn, B3galt1, B4galt1, Bag4, BC035947, Bche, Bcor, Bdh1, Bhlhb9, Brwd3, C1galt1, Ccl21f, Cdc42bpa, Cept1, Cfh, Chmp1b, Clmb,
Cmtm4, Col4a5, Copb1, Cpne3, Cpsf2, Cpt1a, Creb3l3, Crot, Csad, Cyp4a10, Cyp4a14, Cyp4x1, Dbp, Dcp2, Dcun1d4, Dennd4a, Dennd4c, Deptor, Dhx36, Dhx9, Dmd, Dmxl1, Edem3, Efna5, Erap1,
Etfdh, Fbxl17, Fbxo21, Fitm2, Fndc3b, Fnip1, Fut8, Gbp7, Gk, Glce, Gm10171, Gm12185, Gm15280, Gm15725, Gm1818, Gm2026, Gm28035, Gm38356, Gm7334, Gna12, Gpat3, Gpd2, Gphn, Gprin3, Gtf3c1,
Hacl1, Hadha, Hadhb, Hectd1, Herc1, Hipk2, Cpd, Hsd17b6, Hspa1b, Icam1, Igtp, Iigp1, Insr, Itgav, Itih5, Jade1, Kdm5a, Kif1b, Klb, Klhl24, Klkb1, Lamb3, Larp4, Lig3, Tgs1,
Lmbrd2, Lonp2, Lpgat1, Lpl, Lpp, Lratd2, Lrp1, Lrp4, Ltn1, Marchf6, Mdfic2, Med13, Met, Mfap3, Mfsd1, Mia3, Mib1, Mkx, Mob1b, Mroh1, Mtor, Naaladl2, Nav2, Nbeal1, Nceh1,
Ncor1, Neurl2, Nipbl, Npr2, Nr1d2, Nudt12, Oplah, Or5m3b, Paqr9, Parp14, Pbrm1, Pcdhga5, Pdlim5, Pdpr, Pdzrn3, Perp, Pggt1b, Pigg, Postn, Ppara, Ppm1k, Ptpn4, Lars1, Rab11fip4, Rab43,
Rad54l2, Ranbp2, Reps2, Retsat, Rev3l, Rhpn2, Rnf152, Rreb1, Samd8, Setx, Shprh, Slc16a1, Slc16a2, Slc16a7, Slc17a5, Slc22a23, Slc23a2, Slc27a2, Slc30a1, Slc30a7, Slc37a3, Slc4a4, Slc6a16, Slc71a2, Slco1b2,
Sorbs1, Spc25, Spon2, Sppl2a, Spsb4, St3gal6, Stag2, Sybu, Syne2, Sytl4, Taok3, Tbc1d32, Tbc1d8b, Tbx3, Tenm3, Tgoln1, Tgtp1, Tlr5, Tmed2b, Tmem125, Tmem184a, Tmem245, Tmtc2, Tmx4, Tnks,
Tnpo1, Tomm70a, Tpr, Trappc8, Trim21, Trim25, Trim33, Trio, Trip12, Ubr5, Ugcg, Ugt3a1, Unc119b, Vnn1, Vwa5a, Vwa8, Wdfy3, Wrnip1, Wwc1, Xpr1, Yes1, Zbed6, Zbtb33, Zfp292, Zkscan17

Gene list: Transgenerational Bacterial Choline Consumption GSE100983 1
Study: GSE100983
